3d TMD
Rattus norvegicus, Enrichr library TG GATES 2020

Set type: genes differentially expressed in rat or human cells and tissues after a compound
Resource: https://toxico.nibiohn.go.jp/english/

Genes (259):
Ocln, Nutf2, Gucy1b2, Mlc1, Pnisr, Rmdn2, Sri, Cyfip2, Tsx, Slc22a25, R3hdm2, Mcrip2, Ca1, Aldh1a1, Dact2, Pelo, Comtd1, Topbp1, Ccnb1, Slain2, Sdsl, Mgst2, LOC100912622, Plpp2, Cdca2,
Siah2, Zfp612, LOC102550606, St6galnac3, Cyb561a3, Atp8a1, Resp18, LOC100912167, Mthfd1, Plin3, Cpsf6, Sub1, Srsf1, Gstm4, Vnn1, Apol7a, Adamts1, Slc39a4, Simc1, Aldh1a3, Col4a5, Zfp189, Enpp2, Ppp1r3b, Bche,
Smpd3, Dab1, Abcc3, Slc44a4, Crym, Lox, Arpc4, Slc6a13, Sult2a6, Dnajc30, Cyp26a1, Mtmr7, Aen, Il13ra2, Serf1, Gss, Rtp4, Scrn1, Slco1a6, Hebp2, Pter, Mybl1, Plcxd2, Phgdh, 2610008E11Rikl,
TCPM1, Washc4, Arhgef28, Taf11l1, Uba7, Mdm2, LOC102554026, Exph5, Top2a, Mettl22, Hnrnpa2b1, Pspc1, Xpo4, Hsd3b7, Dnaja1, Lpl, Lhx2, Pth1r, Cyp3a23-3a1, Mrto4, Isg15, Nrg1, Ca3, Mx1, Mamdc2,
Igfbp2, Ier5, Cxadr, Akr1c1, Bmf, Chpt1, Alox15, Mmd2, Zfp518a, Apoa4, Pdgfrb, Ripk4, Sds, Rev1, Reep6, Uhrf1, Tnpo1, Aifm2, Pdia5, LOC501038, Mims2, Crem, Smim22, Rchy1, Slc43a2,
Chic1, Inhbc, Knstrn, Ephx1, Acsm5, Lgsn, Mapk9, Pabpc4, Gatad2a, Avpr1a, Creg1, Mup4l1, Ptgis, Asl, Csrp1, Nrep, Arhgap35, Abcg5, Slc43a1, Acat2, Manba, Hnrnpd, Slc2a5, Camk2d, Sult1c2a,
Slc13a4, Ccdc125, Acer2, Gpcpd1, Rnd1, Slc22a8, Cyp7a1, Slc6a6, Omd, Cimap1b, Inhba, Dhdds, Enc1, Nqo1, Pdgfra, Bmp5, Trim59, Rnf144a, Rab30, Kynu, Ecrg4, Steap4, Gstm3, Akr7a3, Abtb3,
Rnf138, Abcd3, Hdhd3, Smim14, Popdc2, Prss36, Cyp1a1, Phtf1, Alas2, Rbp2, Hprt1, Samm50, Otud7b, Cyp4a1, Ccng1, Gstp3, Pggt1b, Tsc22d1, Usp18, Ednrb, Slfn3, Adss1, Cemip2, Tmem97, Ccnb2,
Gstt3, Rbp7, Obp3, Ca2, Gucy1a1, ZFP750, Miox, Rec114, Kif20a, Impa2, Rasd1, Stac3, Ppp2r1b, Ccn2, Cdc25b, Ciapin1, Nfe2l2, Rsad2, Fer1l5, Aqp1, Pabpc1l2a, Cidea, Tatdn2, Tmed9, Eloc,
Meis1, Irf9, Ugt2b34l1, Paqr9, Asb5, Lpar6, Fgf21, Nr0b2, Cyp4b1, Rbm33, Cirbp, Cybb, Prodh1, Myo6, Cdc20, Tardbp, Epcam, Hsd17b6, Rcan2, Gsta3, Chmp1b, Slc7a7, Mafb, Rassf1, Uqcc6,
Sall1, Pla2g12a, Mx2, Krt87, Cyp1a2, Mmp2, Ppm1b, Csad, Srxn1
